Organism: Homo sapiens
Source: Enrichr library LINCS L1000 Chem Pert
Set type: genes differentially expressed after treatment with a drug or compound
Resource: https://clue.io/

Up-regulated or higher (71):
- LILRB3 (leukocyte immunoglobulin like receptor B3)
- RPL18 (ribosomal protein L18)
- CNOT3 (CCR4-NOT transcription complex subunit 3)
- NIPSNAP1 (nipsnap homolog 1)
- IL22RA1 (interleukin 22 receptor subunit alpha 1)
- SERPINB13 (serpin family B member 13)
- HLTF (helicase like transcription factor)
- PTK2B (protein tyrosine kinase 2 beta)
- DTL (denticleless E3 ubiquitin protein ligase adapter)
- BCLAF1 (BCL2 associated transcription factor 1)
- HLF (HLF transcription factor, PAR bZIP family member)
- SYNRG (synergin gamma)
- CNOT8 (CCR4-NOT transcription complex subunit 8)
- FAM234B (family with sequence similarity 234 member B)
- MELK (maternal embryonic leucine zipper kinase)
- FN1 (fibronectin 1)
- ADRA1A (adrenoceptor alpha 1A)
- POLR2K (RNA polymerase II, I and III subunit K)
- HMOX1 (heme oxygenase 1)
- RPA1 (replication protein A1)
- CAPRIN1 (cell cycle associated protein 1)
- CCL25 (C-C motif chemokine ligand 25)
- DICER1 (dicer 1, ribonuclease III)
- AURKB (aurora kinase B)
- PHGDH (phosphoglycerate dehydrogenase)
- EP300 (EP300 lysine acetyltransferase)
- APOE (apolipoprotein E)
- SMC3 (structural maintenance of chromosomes 3)
- REEP4 (receptor accessory protein 4)
- CCDC91 (coiled-coil domain containing 91)
- CEP97 (centrosomal protein 97)
- SEC23A (SEC23 homolog A, COPII component)
- IGFALS (insulin like growth factor binding protein acid labile subunit)
- INHBE (inhibin subunit beta E)
- NPEPL1 (aminopeptidase like 1)
- TM4SF1 (transmembrane 4 L six family member 1)
- PRKCI (protein kinase C iota)
- SPICE1 (spindle and centriole associated protein 1)
- DDX31 (DEAD-box helicase 31)
- RREB1 (ras responsive element binding protein 1)
- CASP1 (caspase 1)
- SOX11 (SRY-box transcription factor 11)
- PHC1 (polyhomeotic homolog 1)
- EPHA3 (EPH receptor A3)
- SIGLEC8 (sialic acid binding Ig like lectin 8)
- NUDT7 (nudix hydrolase 7)
- HSP90B1 (heat shock protein 90 beta family member 1)
- ERGIC3 (ERGIC and golgi 3)
- CLEC11A (C-type lectin domain containing 11A)
- DENR (density regulated re-initiation and release factor)
- CDHR1 (cadherin related family member 1)
- HNF4A (hepatocyte nuclear factor 4 alpha)
- FOXC2 (forkhead box C2)
- ALDOB (aldolase, fructose-bisphosphate B)
- HSPH1 (heat shock protein family H (Hsp110) member 1)
- KNL1 (kinetochore scaffold 1)
- PKLR (pyruvate kinase L/R)
- KAT8 (lysine acetyltransferase 8)
- IFI44L (interferon induced protein 44 like)
- ZNF586 (zinc finger protein 586)
- AKAP8L (A-kinase anchoring protein 8 like)
- BAZ2A (bromodomain adjacent to zinc finger domain 2A)
- FASTKD5 (FASTK mitochondrial RNA regulator 5)
- G6PC2 (glucose-6-phosphatase catalytic subunit 2)
- HEBP1 (heme binding protein 1)
- SYNGR3 (synaptogyrin 3)
- ERLIN1 (ER lipid raft associated 1)
- BSPRY (B-box and SPRY domain containing)
- THAP1 (THAP domain containing 1)
- PPAN (peter pan homolog)
- PTMA (prothymosin alpha)

Down-regulated or lower (61):
- ACTL7A (actin like 7A)
- ACTL7B (actin like 7B)
- ADCK2 (aarF domain containing kinase 2)
- ADD3 (adducin 3)
- ALDH4A1 (aldehyde dehydrogenase 4 family member A1)
- ANAPC5 (anaphase promoting complex subunit 5)
- APLNR (apelin receptor)
- ARHGAP26 (Rho GTPase activating protein 26)
- ARID5B (AT-rich interaction domain 5B)
- ASMT (acetylserotonin O-methyltransferase)
- BAHD1 (bromo adjacent homology domain containing 1)
- BCL7A (BAF chromatin remodeling complex subunit BCL7A)
- BCLAF1 (BCL2 associated transcription factor 1)
- C6orf62 (chromosome 6 open reading frame 62)
- CAMK2G (calcium/calmodulin dependent protein kinase II gamma)
- CASC3 (CASC3 exon junction complex subunit)
- CCDC25 (coiled-coil domain containing 25)
- CD33 (CD33 molecule)
- CEP170 (centrosomal protein 170)
- COL4A3 (collagen type IV alpha 3 chain)
- COX7A2 (cytochrome c oxidase subunit 7A2)
- COX7B (cytochrome c oxidase subunit 7B)
- CPNE6 (copine 6)
- CRYZL1 (crystallin zeta like 1)
- CTNNA1 (catenin alpha 1)
- CTNNAL1 (catenin alpha like 1)
- CYP4A11 (cytochrome P450 family 4 subfamily A member 11)
- DAG1 (dystroglycan 1)
- DDAH1 (dimethylarginine dimethylaminohydrolase 1)
- DHRS12 (dehydrogenase/reductase 12)
- DKC1 (dyskerin pseudouridine synthase 1)
- DNPH1 (2'-deoxynucleoside 5'-phosphate N-hydrolase 1)
- DPY19L2P2 (DPY19L2 pseudogene 2)
- DRAP1 (DR1 associated protein 1)
- EBLN2 (endogenous Bornavirus like nucleoprotein 2)
- EHD3 (EH domain containing 3)
- EPB41L1 (erythrocyte membrane protein band 4.1 like 1)
- EPB41L2 (erythrocyte membrane protein band 4.1 like 2)
- FBP2 (fructose-bisphosphatase 2)
- FGFR1 (fibroblast growth factor receptor 1)
- FPR2 (formyl peptide receptor 2)
- GATA3 (GATA binding protein 3)
- GDPD5 (glycerophosphodiester phosphodiesterase domain containing 5)
- GUCY1B1 (guanylate cyclase 1 soluble subunit beta 1)
- HCG4 (HLA complex group 4)
- HLA-DOA (major histocompatibility complex, class II, DO alpha)
- IDH3A (isocitrate dehydrogenase (NAD(+)) 3 catalytic subunit alpha)
- ITCH (itchy E3 ubiquitin protein ligase)
- KLF15 (KLF transcription factor 15)
- KNOP1 (lysine rich nucleolar protein 1)
- P2RY14 (purinergic receptor P2Y14)
- P2RY2 (purinergic receptor P2Y2)
- PRR16 (proline rich 16)
- RBCK1 (RANBP2-type and C3HC4-type zinc finger containing 1)
- RRAGA (Ras related GTP binding A)
- SNX11 (sorting nexin 11)
- TACC2 (transforming acidic coiled-coil containing protein 2)
- TARBP1 (tRNA guanosine 2 -O-methyltransferase TARBP1)
- TEX41 (testis expressed 41)
- TRAPPC3 (trafficking protein particle complex subunit 3)
- WASHC3 (WASH complex subunit 3)

Set: CPC006 H1299 6H-l-sulforophane-10.0
